Organism: Homo sapiens
Source: Enrichr library LINCS L1000 Chem Pert
Set type: genes differentially expressed after treatment with a drug or compound
Resource: https://clue.io/

Up-regulated or higher (67):
- ADD3 (adducin 3)
- ANPEP (alanyl aminopeptidase, membrane)
- APOBEC3G (apolipoprotein B mRNA editing enzyme catalytic subunit 3G)
- AQP1 (aquaporin 1 (Colton blood group))
- AQP9 (aquaporin 9)
- ASPN (asporin)
- ATP1A1 (ATPase Na+/K+ transporting subunit alpha 1)
- CAMK2N1 (calcium/calmodulin dependent protein kinase II inhibitor 1)
- CCL5 (C-C motif chemokine ligand 5)
- CCT2 (chaperonin containing TCP1 subunit 2)
- CD302 (CD302 molecule)
- CHI3L1 (chitinase 3 like 1)
- CILP (cartilage intermediate layer protein)
- CLEC11A (C-type lectin domain containing 11A)
- COL3A1 (collagen type III alpha 1 chain)
- CST3 (cystatin C)
- CTSS (cathepsin S)
- DUSP4 (dual specificity phosphatase 4)
- ENO1 (enolase 1)
- ENPEP (glutamyl aminopeptidase)
- EREG (epiregulin)
- FCER1G (Fc epsilon receptor Ig)
- FCGR1BP (Fc gamma receptor Ib, pseudogene)
- FCGR2A (Fc gamma receptor IIa)
- FKBP5 (FKBP prolyl isomerase 5)
- FOLH1 (folate hydrolase 1)
- FRY (FRY microtubule binding protein)
- G0S2 (G0/G1 switch 2)
- GALNT14 (polypeptide N-acetylgalactosaminyltransferase 14)
- GATA3 (GATA binding protein 3)
- GUCY1B1 (guanylate cyclase 1 soluble subunit beta 1)
- IFI16 (interferon gamma inducible protein 16)
- IFI30 (IFI30 lysosomal thiol reductase)
- IFITM1 (interferon induced transmembrane protein 1)
- IL1RN (interleukin 1 receptor antagonist)
- IL2RB (interleukin 2 receptor subunit beta)
- KIAA0485
- LAMA3 (laminin subunit alpha 3)
- LAMP3 (lysosome associated membrane protein 3)
- LDHB (lactate dehydrogenase B)
- MAFB (MAF bZIP transcription factor B)
- MCL1 (MCL1 apoptosis regulator, BCL2 family member)
- MNDA (myeloid cell nuclear differentiation antigen)
- MXRA5 (matrix remodeling associated 5)
- PER3 (period circadian regulator 3)
- PLA1A (phospholipase A1 member A)
- PNMA8A (PNMA family member 8A)
- POSTN (periostin)
- PRKCH (protein kinase C eta)
- PRPF4 (pre-mRNA splicing tri-snRNP complex factor PRPF4)
- PSAP (prosaposin)
- RFX5 (regulatory factor X5)
- RRS1 (regulator of ribosome synthesis 1)
- SCPEP1 (serine carboxypeptidase 1)
- SERPINA1 (serpin family A member 1)
- SLC6A8 (solute carrier family 6 member 8)
- SPARC (secreted protein acidic and cysteine rich)
- SPATS2L (spermatogenesis associated serine rich 2 like)
- SPEN (spen family transcriptional repressor)
- STK38L (serine/threonine kinase 38 like)
- SULF1 (sulfatase 1)
- TNFSF10 (TNF superfamily member 10)
- TUSC3 (tumor suppressor candidate 3)
- TYROBP (transmembrane immune signaling adaptor TYROBP)
- VDAC1 (voltage dependent anion channel 1)
- VDR (vitamin D receptor)
- XPNPEP1 (X-prolyl aminopeptidase 1)

Down-regulated or lower (60):
AKR1B10 ANK2 ANXA3 AOPEP AQP3 ARPP19 ATP1B1 BLVRA BZW2 CCL20 CD24 CFD CLIC5 CRABP2 CSRP1 CXCL14 DHRS2 DLK1 EIF1AY EPHA3 ERBB2 FXYD1 GLRX HOPX HPGD
IGHM IGKV1-5 ISLR ITGB1BP1 KRT19 LTB LY6D MARCKS MID1IP1 MSMB MYO5C NES NUP62 NUSAP1 PCLAF PCNA PHB1 PID1 PLPP3 PNP PSCA PTPRZ1 RBP4 S100P SCAND1
SCD SLC7A11 SORBS1 SYNM TGFBR2 TLE1 TNNC1 TSPAN13 TXLNA XBP1

Gene set: LJP007 HEPG2 24H-OTSSP167-0.37
